Set: CPC017 HEPG2 6H-chlorpromazine-10.0
Species: Homo sapiens
Database: Enrichr library LINCS L1000 Chem Pert
Set type: genes differentially expressed after treatment with a drug or compound
Resource: https://clue.io/

Up-regulated or higher (40):
ADAMTS8 ADH5 AKR1C2 BMP3 CACYBP CBLL1 CCNA2 CD3E CDC14A CFAP68 CHRDL1 CIZ1 CLPX CLTA COX8A CUL4B DMPK DNMT3L DPYSL4 DSG2 DTL EBP EP400 ERG28 EXT1
GBE1 GUCY1B1 HTRA2 HUS1 JMJD6 KCNJ5 NALF2 NAXD NR4A3 NUP62 PWP1 STK10 TALDO1 TANC2 ZNF287

Down-regulated or lower (42):
HFE, CACNB1, ATP2B1, DKK3, ARHGAP25, CD4, ACAA1, SH3BP5, CAPN10, CDC40, TCEA2, NR0B2, GMFB, SHTN1, EML3, CLCNKB, HTR5A, DPYD, NR0B1, BEX4, GUCA1A, BLVRB, CLDN7, HHEX, AKR1B1,
CACNA1I, CENPC, CD24, AURKA, KCND3, COL8A1, SIRT5, CEP131, PUS7L, AP1M2, ASAP3, PSMC6, BICD1, OGFRL1, TCERG1, CARMIL1, URI1
